MGS550 Human mixed sex deltoid muscle v many non muscle tissues GSE7307
Homo sapiens, Enrichr library SysMyo Muscle Gene Sets

Study: GSE7307
Set type: genes differentially expressed in disease samples or models against controls
Resource: http://sys-myo.rhcloud.com/

Down-regulated or lower (44):
- APP (amyloid beta precursor protein)
- ARFIP2 (ARF interacting protein 2)
- BBLN (bublin coiled coil protein)
- BEX3 (brain expressed X-linked 3)
- BEX4 (brain expressed X-linked 4)
- CAPZB (capping actin protein of muscle Z-line subunit beta)
- CBX6 (chromobox 6)
- CLPTM1 (CLPTM1 regulator of GABA type A receptor forward trafficking)
- CLTA (clathrin light chain A)
- DNAJC7 (DnaJ heat shock protein family (Hsp40) member C7)
- DYNLL1 (dynein light chain LC8-type 1)
- ERH (ERH mRNA splicing and mitosis factor)
- GANAB (glucosidase II alpha subunit)
- GDI1 (GDP dissociation inhibitor 1)
- GNB1 (G protein subunit beta 1)
- GPBP1L1 (GC-rich promoter binding protein 1 like 1)
- HYOU1 (hypoxia up-regulated 1)
- ID2 (inhibitor of DNA binding 2)
- JUND (JunD proto-oncogene, AP-1 transcription factor subunit)
- LAMTOR1 (late endosomal/lysosomal adaptor, MAPK and MTOR activator 1)
- LAMTOR2 (late endosomal/lysosomal adaptor, MAPK and MTOR activator 2)
- MEA1 (male-enhanced antigen 1)
- MTCH1 (mitochondrial carrier 1)
- MZT2A (mitotic spindle organizing protein 2A)
- MZT2B (mitotic spindle organizing protein 2B)
- OS9 (OS9 endoplasmic reticulum lectin)
- PFN1 (profilin 1)
- PPDPF (pancreatic progenitor cell differentiation and proliferation factor)
- PRKCSH (PRKCSH beta subunit of glucosidase II)
- PRPF19 (pre-mRNA processing factor 19)
- PTPRA (protein tyrosine phosphatase receptor type A)
- RAB5B (RAB5B, member RAS oncogene family)
- RNF181 (ring finger protein 181)
- ROMO1 (reactive oxygen species modulator 1)
- RP11-444J21.2
- RPL11 (ribosomal protein L11)
- RPL13A (ribosomal protein L13a)
- RPN1 (ribophorin I)
- SCRN1 (secernin 1)
- TMEM214 (transmembrane protein 214)
- TRAPPC1 (trafficking protein particle complex subunit 1)
- WIPF2 (WAS/WASL interacting protein family member 2)
- YWHAE (tyrosine 3-monooxygenase/tryptophan 5-monooxygenase activation protein epsilon)
- ZSWIM6 (zinc finger SWIM-type containing 6)
